Gene list: CPC006 A549 6H-importazole-60.0
Species: Homo sapiens
Database: Enrichr library LINCS L1000 Chem Pert
Set type: genes differentially expressed after treatment with a drug or compound
Resource: https://clue.io/

Up-regulated or higher (166):
A1CF, AASS, ABCF2, ACTG1, ADAP2, ADCY2, ADH5, AFF1, AKR1B1, AKT3, ALDH7A1, ALG8, ALOX5AP, ALPK1, ANKRA2, ANXA11, AP1M2, AP2S1, AQP1, ARHGAP33, ARHGAP35, ARHGEF15, ARHGEF18, ARID1A, ARIH1,
ARSL, ASAP2, ASIC2, ASRGL1, ATF5, ATP11A, ATP1A1, ATP2B1, ATP2B3, ATP2C1, ATP6V0E1, ATPAF2, AURKA, BAP1, BCL7A, BCLAF1, BCR, BIRC2, BMP10, BMP15, BMP3, C11orf71, C1orf35, C2CD2L, C2orf68,
C5, CA4, CACNB2, CACNG4, CACNG5, CALM1, CAPN10, CAPRIN1, CCDC59, CCL25, CCR9, CD33, CDH3, CEP72, CEP85, CHD8, CHMP1B, CHP2, CLDN15, CLDN7, CLEC4A, CLEC4M, CNPPD1, CNPY2, COL1A1,
CPN2, CREB3L1, CYP3A43, CYP51A1, CYSLTR2, DCAF10, DDIT4, DEPDC1, DICER1, DLEC1, DMWD, DR1, EIF2S2, EIF6, EN1, EPOR, ERG, EZH1, EZH2, FBXL12, FGF5, FOXRED2, GABRB3, GAPDH, GFAP,
GINS4, GPR107, GPR22, GTF2H3, GULP1, GZMA, H4C4, HACD3, HADH, HDAC6, HEBP1, HEY1, HFE, HIGD1B, HIGD2A, HLF, HLTF, HMGA2, HNF4G, HNRNPAB, HSPH1, ICOS, IGHM, IKBKE, IL22RA1,
IRS4, JPT2, JUN, KDR, KIF18B, KIF5C, LAMA4, LAP3, LSM14A, MAIP1, MELK, MNAT1, MPC2, NOP14-AS1, NOS3, NOSIP, NPC1, NPHP4, NRF1, NRG1, NUFIP1, P4HTM, PHKB, PKP3, PPIL2,
PRCP, REEP5, REX1BD, SH3BP5, SIRT3, SLC14A2, SLC5A6, SMNDC1, TCERG1, TM4SF1, UBE2C, UBQLN2, UBTD1, UTP14A, VAV3, WASHC3

Down-regulated or lower (86):
- CHD3 (chromodomain helicase DNA binding protein 3)
- IFT74 (intraflagellar transport 74)
- HHLA1 (HHLA1 neighbor of OC90)
- CD68 (CD68 molecule)
- AMZ2 (archaelysin family metallopeptidase 2)
- ZNF821 (zinc finger protein 821)
- DSP (desmoplakin)
- HROB (homologous recombination factor with OB-fold)
- CD93 (CD93 molecule)
- ANO2 (anoctamin 2)
- APEX1 (apurinic/apyrimidinic endodeoxyribonuclease 1)
- GATA2 (GATA binding protein 2)
- GAS7 (growth arrest specific 7)
- DDX27 (DEAD-box helicase 27)
- FCER2 (Fc epsilon receptor II)
- HAUS7 (HAUS augmin like complex subunit 7)
- TRAPPC13 (trafficking protein particle complex subunit 13)
- GALE (UDP-galactose-4-epimerase)
- NGRN (neugrin, neurite outgrowth associated)
- ADAMTS2 (ADAM metallopeptidase with thrombospondin type 1 motif 2)
- COX7A2 (cytochrome c oxidase subunit 7A2)
- CUL9 (cullin 9)
- IMPG1 (interphotoreceptor matrix proteoglycan 1)
- OXCT1 (3-oxoacid CoA-transferase 1)
- FLJ11292
- ANAPC5 (anaphase promoting complex subunit 5)
- HMG20B (high mobility group 20B)
- WDTC1 (WD and tetratricopeptide repeats 1)
- DUSP7 (dual specificity phosphatase 7)
- GFI1B (growth factor independent 1B transcriptional repressor)
- SNHG20 (small nucleolar RNA host gene 20)
- PPP1R15A (protein phosphatase 1 regulatory subunit 15A)
- CHRNA2 (cholinergic receptor nicotinic alpha 2 subunit)
- AMT (aminomethyltransferase)
- CTRB2 (chymotrypsinogen B2)
- TSR3 (TSR3 ribosome maturation factor)
- DNMT1 (DNA methyltransferase 1)
- IVD (isovaleryl-CoA dehydrogenase)
- ATXN7L1 (ataxin 7 like 1)
- KIR3DL1 (killer cell immunoglobulin like receptor, three Ig domains and long cytoplasmic tail 1)
- CTTN (cortactin)
- CDR2L (cerebellar degeneration related protein 2 like)
- NRAS (NRAS proto-oncogene, GTPase)
- EGR1 (early growth response 1)
- CAMK2B (calcium/calmodulin dependent protein kinase II beta)
- CKLF (chemokine like factor)
- B3GALT1 (beta-1,3-galactosyltransferase 1)
- APPBP2 (amyloid beta precursor protein binding protein 2)
- ACTL7A (actin like 7A)
- ALDH3B1 (aldehyde dehydrogenase 3 family member B1)
- PRR5 (proline rich 5)
- DENND4C (DENN domain containing 4C)
- AHSP (alpha hemoglobin stabilizing protein)
- DUSP1 (dual specificity phosphatase 1)
- SFRP1 (secreted frizzled related protein 1)
- AURKB (aurora kinase B)
- ABHD2 (abhydrolase domain containing 2, acylglycerol lipase)
- PRKCI (protein kinase C iota)
- TMEM97 (transmembrane protein 97)
- GRIN1 (glutamate ionotropic receptor NMDA type subunit 1)
- CES1 (carboxylesterase 1)
- CLUL1 (clusterin like 1)
- COX7B (cytochrome c oxidase subunit 7B)
- KDSR (3-ketodihydrosphingosine reductase)
- SMYD3 (SET and MYND domain containing 3)
- AK2 (adenylate kinase 2)
- ACAA1 (acetyl-CoA acyltransferase 1)
- IFT122 (intraflagellar transport 122)
- GYG2 (glycogenin 2)
- ELK4 (ETS transcription factor ELK4)
- ZFTA (zinc finger translocation associated)
- DLG4 (discs large MAGUK scaffold protein 4)
- CHN2 (chimerin 2)
- COG7 (component of oligomeric golgi complex 7)
- APAF1 (apoptotic peptidase activating factor 1)
- MYO10 (myosin X)
- CD8A (CD8 subunit alpha)
- KRT31 (keratin 31)
- BLMH (bleomycin hydrolase)
- LHCGR (luteinizing hormone/choriogonadotropin receptor)
- CST5 (cystatin D)
- MISP (mitotic spindle positioning)
- ETFB (electron transfer flavoprotein subunit beta)
- EXOSC4 (exosome component 4)
- TFDP1 (transcription factor Dp-1)
- PPP1R16B (protein phosphatase 1 regulatory subunit 16B)
